# CPC003 HA1E 6H-n- (2-aminoethyl)-4-chlorobenzamide (ro-16-6491)-10.0

Organism: Homo sapiens
Source: Enrichr library LINCS L1000 Chem Pert
Set type: genes differentially expressed after treatment with a drug or compound
Resource: https://clue.io/

Up-regulated or higher (142):
ADCY9, AFF1, ALDH9A1, ALG8, ANAPC5, ATP2B2, ATP2B3, ATP8B2, B9D1, BMP3, BNIP3, BRD3OS, CALY, CCND2, CD24, CDH3, CEP76, CFH, CH25H, CLCNKB, COPS7B, COX7C, CPA2, CPD, CYP2E1,
DEFB1, DHX38, DLEC1, DPF2, DR1, FERMT2, FOXM1, HMBS, HSPG2, HUNK, HUS1, IDUA, IFNA14, IFT81, IGFALS, IGHM, IL12A, INO80B, INTS9, IQCH, IQSEC3, ITCH, ITGA7, ITGBL1, ITPR1,
JAG1, KAT8, KCND3, KCNK5, KCNMA1, KCNS3, KERA, KHDRBS1, KHDRBS2, KIF22, KLHL26, KLRC3, L1CAM, LAMP2, LHCGR, LILRB3, LINC00472, LMO4, LMX1B, LPCAT4, MACF1, MDN1, MEAK7, MPZL1, MSX1,
MVB12B, NCR1, NFKBIA, NPAS2, NPDC1, NPEPL1, NPHS1, NPRL3, NPTN, NR4A1, NR4A2, NRCAM, NRF1, NRXN3, OGFOD1, OGT, OSBPL7, PKLR, PLPBP, PLXNB2, PMS2P5, PNP, POLR1C, POLR2I, PPP1CA,
PPP1R13L, PPP1R7, PRDM2, PRNP, PRPF18, PRR14, PRR14L, PSD4, PSG3, PTMA, REEP4, RFX1, RPA1, RRAGA, SEC63, SERPINA6, SOS2, ST8SIA2, SYTL2, TAPBPL, TBC1D1, TBC1D13, TCF12, TCF3, TGM2,
TJAP1, TM4SF1, TMEM161A, TMPRSS3, TRAM2, TRAPPC3, TXNRD1, WASHC3, WFDC8, WNT7A, WSB1, ZKSCAN5, ZNF10, ZNF362, ZNF407, ZNF821, ZNF83

Down-regulated or lower (68):
ASMT BUB1 EED ADRB3 NTRK2 ASIC2 KDSR SPR ETHE1 BABAM2 REX1BD INTS3 VIPAS39 GFPT1 MNAT1 HDAC2 FBXW7 SQOR GNAI2 GDI2 CCDC22 SLC2A6 CSH1 CREBBP ST3GAL5
GTF2E2 ABCF3 CIB2 ADCY2 EPB41L2 ARPP19 DDR1 ELK4 BMP2K TMEM94 GLP2R HMG20B ZPBP CASP2 CSTF1 DOK4 DSP ZSCAN12 ARTN EGR4 CPS1-IT1 FAM163A BEX4 ARHGAP15 ACO2
ZYX ARID3B GORASP2 PPP1R17 WDR26 ERG CACNB1 ARHGAP25 FLOT1 SCRN1 INPP4B CCL5 BRD4 COQ8A EHMT1 ELOC VPS28 EDDM3B
